CPC006 RKO 6H-retinoic acid-40.0
Homo sapiens, Enrichr library LINCS L1000 Chem Pert

Set type: genes differentially expressed after treatment with a drug or compound
Resource: https://clue.io/

Up-regulated or higher (77):
- A4GALT (alpha 1,4-galactosyltransferase (P1PK blood group))
- AAGAB (alpha and gamma adaptin binding protein)
- ACAA1 (acetyl-CoA acyltransferase 1)
- AICDA (activation induced cytidine deaminase)
- ALOX5AP (arachidonate 5-lipoxygenase activating protein)
- ARHGAP12 (Rho GTPase activating protein 12)
- ASAP2 (ArfGAP with SH3 domain, ankyrin repeat and PH domain 2)
- ASB8 (ankyrin repeat and SOCS box containing 8)
- ATP2B1 (ATPase plasma membrane Ca2+ transporting 1)
- ATP6V0E1 (ATPase H+ transporting V0 subunit e1)
- BMP3 (bone morphogenetic protein 3)
- CACNB2 (calcium voltage-gated channel auxiliary subunit beta 2)
- CAPN10 (calpain 10)
- CD4 (CD4 molecule)
- CHD8 (chromodomain helicase DNA binding protein 8)
- CMPK1 (cytidine/uridine monophosphate kinase 1)
- COCH (cochlin)
- COLEC12 (collectin subfamily member 12)
- COLQ (collagen like tail subunit of asymmetric acetylcholinesterase)
- COPS7B (COP9 signalosome subunit 7B)
- COPS8 (COP9 signalosome subunit 8)
- COX7A2 (cytochrome c oxidase subunit 7A2)
- CPNE3 (copine 3)
- CST6 (cystatin E/M)
- CUL9 (cullin 9)
- DSP (desmoplakin)
- DTX2 (deltex E3 ubiquitin ligase 2)
- ELK4 (ETS transcription factor ELK4)
- EPM2AIP1 (EPM2A interacting protein 1)
- EPN1 (epsin 1)
- FBXO9 (F-box protein 9)
- FGA (fibrinogen alpha chain)
- FNDC3A (fibronectin type III domain containing 3A)
- FOXG1 (forkhead box G1)
- FOXM1 (forkhead box M1)
- FRMPD1 (FERM and PDZ domain containing 1)
- GJB3 (gap junction protein beta 3)
- HFE (homeostatic iron regulator)
- HTR3A (5-hydroxytryptamine receptor 3A)
- IFNA14 (interferon alpha 14)
- IFNGR1 (interferon gamma receptor 1)
- IFT81 (intraflagellar transport 81)
- IGHM (immunoglobulin heavy constant mu)
- IGHMBP2 (immunoglobulin mu DNA binding protein 2)
- ITGA2 (integrin subunit alpha 2)
- KAT7 (lysine acetyltransferase 7)
- KHDRBS3 (KH RNA binding domain containing, signal transduction associated 3)
- KNG1 (kininogen 1)
- KRT5 (keratin 5)
- LIMCH1 (LIM and calponin homology domains 1)
- LMF2 (lipase maturation factor 2)
- MTCL1 (microtubule crosslinking factor 1)
- NRF1 (nuclear respiratory factor 1)
- OGFRL1 (opioid growth factor receptor like 1)
- PLPBP (pyridoxal phosphate binding protein)
- POU3F2 (POU class 3 homeobox 2)
- POU4F2 (POU class 4 homeobox 2)
- POU4F3 (POU class 4 homeobox 3)
- PRY (PTPN13 like Y-linked)
- PSMD10 (proteasome 26S subunit, non-ATPase 10)
- PTK2B (protein tyrosine kinase 2 beta)
- PTMA (prothymosin alpha)
- PYGL (glycogen phosphorylase L)
- RELB (RELB proto-oncogene, NF-kB subunit)
- RTN3 (reticulon 3)
- SNAPC3 (small nuclear RNA activating complex polypeptide 3)
- SYNGR3 (synaptogyrin 3)
- TBX10 (T-box transcription factor 10)
- TWF2 (twinfilin actin binding protein 2)
- UBOX5 (U-box domain containing 5)
- UBR7 (ubiquitin protein ligase E3 component n-recognin 7)
- ZNF460 (zinc finger protein 460)
- ZNF473 (zinc finger protein 473)
- ZNF783 (zinc finger protein 783)
- ZNF821 (zinc finger protein 821)
- ZNF83 (zinc finger protein 83)
- ZSCAN32 (zinc finger and SCAN domain containing 32)

Down-regulated or lower (61):
ACKR4, ACO2, ARTN, ATP2B2, BCL7A, BIRC5, BSPRY, C6orf62, CAPRIN2, CARTPT, CCL5, CD164, CDC45, CEP83, CETN3, CHKA, CIB2, CNGB1, CORO1A, CPSF7, CREBBP, CREBZF, DDR2, DDX17, DEPDC5,
DHRS12, DICER1, DLK2, DNAH17, DNAJC4, DPF2, DPT, DRD3, EED, EID1, ERG, FAM50A, FEN1, FFAR2, FOXJ3, FPGS, FXYD5, H2AC11, HSP90B1, HTATSF1, HTRA1, IFT74, IGFBP1, IGFBP2, IGHM,
MAP7, MTHFD2, NMT1, NOP14-AS1, OXA1L, SKIC2, TBC1D31, TIMM9, WDR26, YME1L1, ZNF586
